GNE
Homo sapiens, Enrichr library LINCS L1000 CRISPR KO Consensus Sigs

Set type: genes differentially expressed after knockdown, knockout, mutation or overexpression of the named gene
Resource: https://maayanlab.cloud/sigcom-lincs/#/Download

Up-regulated or higher (243):
AGO2, S100A9, ATP9A, BOP1, DHTKD1, QRSL1, RSAD2, CYTIP, PTPRK, BEX1, CGA, TFRC, BANK1, FAP, EGFL6, NR4A1, NME5, MX1, MCUR1, HMGA1, COLEC12, HSPA1A, RHOQ, EML4, FOLR1,
RTP4, SERPINF1, PCK1, ALOX5, GMPS, ALDH1A3, OPHN1, DDR2, IL17RB, PTPRN2, CXCL5, TMT1A, NDUFAB1, TCEAL9, TRIM13, LCN2, MED21, TESC, MAB21L2, GLUL, DNM1L, SHISAL1, CALB1, CLDN4, GINS1,
EPYC, ITPR3, CLC, WDR45, SPR, IFI44, ZWINT, AGT, LRP4, SIRT3, JCHAIN, CA12, CEMIP, PBX1, PLCXD1, FAM50B, PFDN4, CYP1B1, PHYH, EGR1, RPIA, VPREB3, TDO2, FGFR1, CFI,
DCLRE1C, RBP4, TUBB2B, CHD7, BEX4, RGS2, PSMG1, HEBP2, SERPINI1, ABAT, GPRC5B, PDZK1, PMM2, GINS2, CHN2, ZNF395, SLC39A4, TMPRSS3, PPBP, ASS1, SLC44A4, TOB1, APIP, CCN6, RPS27L,
ECI2, DKK1, HERC6, APOLD1, NME4, PDGFA, PDZK1IP1, KRT23, LIG1, CDKN2C, PNN, RHBDF2, LGALS3BP, RNASE1, NUP85, SEL1L3, KCNJ16, CXCL8, MME, MCM10, CFB, RGCC, MGAM, SMAD3, GSTO1,
SPTAN1, CD93, PCNA, ZNF532, FNTA, HOXB2, CEACAM8, MYL9, LTF, STK26, ASAP2, SH3YL1, GMDS, KDM5D, GSR, MMP10, PBK, KRT19, LMO2, IFIT1, ZNF165, SGCB, EAF2, SLC7A8, LSM5,
ZIC1, SOD1, PCLAF, GTF2IRD1, CCN2, SAMM50, PIP5K1B, CTSB, NEBL, DERA, RPL10, NT5C2, PPM1H, ARMCX2, ANXA4, TBCD, ANPEP, INA, PRKCA, SLC75A1, MAP7, DHRS11, AMPD3, BCL2L1, PCOLCE,
ADD3, TSEN2, CHPT1, TPP1, IGF1R, FAM107A, ZNF652, SEC14L1, MEIS1, SERPINB6, LYRM4, GAL, HMGA2, NPTX1, BTG2, EPCAM, SIX1, DYNLRB1, SELENOP, PLEKHB1, PLK1, MNAT1, NR4A2, FZD1, P2RX5,
GALNT12, OAS2, SELENBP1, ASAH1, METTL9, AXIN1, RPP38, BMPR1A, CD79A, SIK1, MCOLN1, CLNS1A, EIF1AY, S100P, CXCL1, COX7B, RNASE6, POU2AF1, C5AR1, RGS1, MMP1, CEACAM1, MXRA7, PTHLH, S100A12,
ITGBL1, JMJD6, CAMK2N1, GALNT3, RPS4Y1, EHF, SKP2, NDUFB1, TRPS1, QPRT, SLC16A4, FBXO2, OLFM4, PSMB2, DSP, PDE4B, LXN, UPK1B

Down-regulated or lower (244):
SYNE1, CHRDL1, CELF2, BZW1, TLE1, TRIB3, BCHE, DMD, NR1H2, SOCS2, RDH11, AHNAK, CYFIP1, FHL1, DST, ENC1, ODC1, STC2, P2RY14, ACTC1, NUDT11, PIN1, KRT1, ITPRID2, ALCAM,
PGAM1, TRIM16, ADGRG6, PPP1R13B, UBE2S, C1S, CLCA1, CD200, C1R, TOX, CCDC47, NDRG1, SFRP1, SLC16A7, PLS3, AACS, CADPS2, CXCL9, QKI, LYN, NAMPT, IFITM2, GRB14, BGN, CILP,
GBP2, GSTZ1, AQP3, PTGER4, SPTSSA, DPYD, TLE4, P3H2, CCL19, KCNS3, ATP2B4, CAPN1, ATF4, PSAT1, COL3A1, TSPAN4, PLEK, CA2, ADORA2B, KRT10, MAOA, AKR1C1, PAPSS2, PDGFRL, MAP2K1,
CFD, NFIL3, CLEC10A, TKTL1, ATP2B1, PXDN, NPY1R, FRY, NID2, MBNL2, SLC27A3, HSPG2, COL6A3, ZBTB35, THBD, HLF, THBS4, CD44, TP63, FLNA, MATN2, PLPP1, ST3GAL5, ADH1B, RFC5,
F12, SNX7, FADS1, TM7SF2, DSE, TNC, IGFBP2, NDNF, CST3, FGF13, EML3, TIMP1, SLC38A2, AOC3, LHFPL2, PLCB3, AKR1C3, TCF4, MAGEH1, ATXN1, KLF10, CHST1, NR3C1, S100A10, ITM2A,
CD302, IGFBP4, DEPTOR, SDC1, NRP1, SCGB2A2, FAM3C, ID2, IFI16, PARP2, DHCR24, ZG16, PLAT, TMSB15A, NCAM1, KRT2, CXCL12, CASP7, PELI2, TMED9, ZEB2, DNASE1L3, IGFBP5, RUFY3, ST3GAL4,
ABCA8, ASPN, MBOAT7, NOTCH1, TCTA, AXL, CAV2, USP22, CLIC4, NKX3-1, KDM6A, IFNGR1, FBXW11, CCNF, SLIT2, ZFPM2, HPGD, UGT2B28, MFF, NCALD, TXNIP, PDP1, CSTA, IFITM3, SNX11,
IRS1, AMIGO2, VLDLR, FABP4, WASF1, PALLD, BRD2, S100A2, CAV1, CD9, OLFM1, PID1, TBC1D9B, GULP1, JAG1, PPP2R5E, IRF8, ACAT2, TSPAN5, EFEMP1, RGS4, LIMCH1, AHR, SLC38A1, COL14A1,
ASPH, EXT1, SCD, CCN3, TSPAN7, PEG3, HAL, ITGA8, ABCA6, NUPR1, GNLY, BAMBI, GSTT1, CRIP2, CTSC, GPER1, CPM, LMO4, CASP2, RNF130, FSD1, NR2F2, PAWR, NOTCH2, ARL6IP5,
GSTM3, FCGBP, SPARCL1, MUC1, AR, SNCA, KHDRBS3, NRN1, CD34, SH3GL3, STAR, TMEM45A, PARM1, CNTNAP2, TFPI, SRPX, COXFA4L2, EMP3, SHB
